Organism: Homo sapiens
Source: Harmonizome dataset Carcinogenome Chemical Perturbation Carcinogenicity Signatures
Set type: small molecule perturbation
Association: gene-small molecule perturbation associations by differential expression of gene following small molecule perturbation
Measurement: gene expression by L1000 assay

Increased expression (19):
SPAG4, ST3GAL5, CCP110, SRC, CTNNAL1, MSRA, TGFBR2, NFATC3, ADGRE5, TBPL1, CERK, PKN1, WIF1, THAP12, GAB2, SNAPC1, RSF1, NARS2, NEDD4

Decreased expression (36):
- TM9SF3 (transmembrane 9 superfamily member 3)
- SLC35F2 (solute carrier family 35 member F2)
- CDC45 (cell division cycle 45)
- MRPS2 (mitochondrial ribosomal protein S2)
- MSMO1 (methylsterol monooxygenase 1)
- DNAJA3 (DnaJ heat shock protein family (Hsp40) member A3)
- TKT (transketolase)
- CRK (CRK proto-oncogene, adaptor protein)
- AKR7A3 (aldo-keto reductase family 7 member A3)
- CD81 (CD81 molecule)
- PAEP (progestagen associated endometrial protein)
- S100A8 (S100 calcium binding protein A8)
- PSRC1 (proline and serine rich coiled-coil 1)
- PPP1R26 (protein phosphatase 1 regulatory subunit 26)
- AKR7A2 (aldo-keto reductase family 7 member A2)
- BASP1 (brain abundant membrane attached signal protein 1)
- PPIC (peptidylprolyl isomerase C)
- COQ4 (coenzyme Q4)
- NT5DC2 (5'-nucleotidase domain containing 2)
- TENT4A (terminal nucleotidyltransferase 4A)
- ERC2 (ELKS/RAB6-interacting/CAST family member 2)
- FIS1 (fission, mitochondrial 1)
- SYNGR2 (synaptogyrin 2)
- CORO1A (coronin 1A)
- HMG20B (high mobility group 20B)
- CLTB (clathrin light chain B)
- CA8 (carbonic anhydrase 8 (inactive))
- KREMEN2 (kringle containing transmembrane protein 2)
- UBAC1 (UBA domain containing 1)
- PIK3C2B (phosphatidylinositol-4-phosphate 3-kinase catalytic subunit type 2 beta)
- RCC1L (RCC1 like)
- CDKN2A (cyclin dependent kinase inhibitor 2A)
- TLK2 (tousled like kinase 2)
- REXO4 (RNA exonuclease 4)
- DGCR6L (DiGeorge syndrome critical region gene 6 like)
- PPDPF (pancreatic progenitor cell differentiation and proliferation factor)

Set: CRCGN015_MCF10A.WT.HP_24H:M04
dimethyl hydrogen phosphite 100.3 um perturbation at 24 h in MCF10A.WT.HP (Carcinogenome)
